Organism: Homo sapiens
Source: Enrichr library Drug Perturbations from GEO 2014
Set type: genes differentially expressed after treatment with a drug or compound
Resource: http://www.ncbi.nlm.nih.gov/geo/

Up-regulated or higher (92):
- ARMCX6 (armadillo repeat containing X-linked 6)
- TPT1 (tumor protein, translationally-controlled 1)
- RPS18 (ribosomal protein S18)
- S100P (S100 calcium binding protein P)
- NPC2 (NPC intracellular cholesterol transporter 2)
- HCG_1749005
- LAMP1 (lysosome associated membrane protein 1)
- GLUL (glutamate-ammonia ligase)
- RPS10 (ribosomal protein S10)
- TACSTD2 (tumor associated calcium signal transducer 2)
- DCN (decorin)
- SDCBP (syndecan binding protein)
- A2M (alpha-2-macroglobulin)
- LPL (lipoprotein lipase)
- TMSB10 (thymosin beta 10)
- FSTL1 (follistatin like 1)
- TCEAL4 (transcription elongation factor A like 4)
- TXNIP (thioredoxin interacting protein)
- UCP2 (uncoupling protein 2)
- CD59 (CD59 molecule (CD59 blood group))
- S100A6 (S100 calcium binding protein A6)
- UGT2B28 (UDP glucuronosyltransferase family 2 member B28)
- IDH1 (isocitrate dehydrogenase (NADP(+)) 1)
- CD63 (CD63 molecule)
- ALCAM (activated leukocyte cell adhesion molecule)
- TMEM71 (transmembrane protein 71)
- SPARC (secreted protein acidic and cysteine rich)
- CTSK (cathepsin K)
- AKR1C1 (aldo-keto reductase family 1 member C1)
- NDUFA1 (NADH:ubiquinone oxidoreductase subunit A1)
- GSN (gelsolin)
- FHL1 (four and a half LIM domains 1)
- RPL23A (ribosomal protein L23a)
- CPB1 (carboxypeptidase B1)
- LOC100126583
- B2M (beta-2-microglobulin)
- FABP4 (fatty acid binding protein 4)
- SPARCL1 (SPARC like 1)
- CTSB (cathepsin B)
- HUWE1 (HECT, UBA and WWE domain containing E3 ubiquitin protein ligase 1)
- RPL10 (ribosomal protein L10)
- PDLIM1 (PDZ and LIM domain 1)
- HBA1 (hemoglobin subunit alpha 1)
- APLP2 (amyloid beta precursor like protein 2)
- EEF1A1 (eukaryotic translation elongation factor 1 alpha 1)
- MGP (matrix Gla protein)
- BEX3 (brain expressed X-linked 3)
- TNFSF10 (TNF superfamily member 10)
- HEBP1 (heme binding protein 1)
- TM4SF1 (transmembrane 4 L six family member 1)
- RPL34 (ribosomal protein L34)
- HMGCLL1 (3-hydroxy-3-methylglutaryl-CoA lyase like 1)
- SERPINF1 (serpin family F member 1)
- HBB (hemoglobin subunit beta)
- H3P6 (H3 histone pseudogene 6)
- SFRP4 (secreted frizzled related protein 4)
- FTL (ferritin light chain)
- HLA-DRB1 (major histocompatibility complex, class II, DR beta 1)
- GPNMB (glycoprotein nmb)
- ALDH2 (aldehyde dehydrogenase 2 family member)
- RPL13 (ribosomal protein L13)
- FABP5 (fatty acid binding protein 5)
- COL1A2 (collagen type I alpha 2 chain)
- AQP3 (aquaporin 3 (Gill blood group))
- ACTB (actin beta)
- RPL35A (ribosomal protein L35a)
- APOC1 (apolipoprotein C1)
- MUC1 (mucin 1, cell surface associated)
- DBI (diazepam binding inhibitor, acyl-CoA binding protein)
- PSAP (prosaposin)
- CFD (complement factor D)
- COL1A1 (collagen type I alpha 1 chain)
- CYB5A (cytochrome b5 type A)
- CD24 (CD24 molecule)
- DHRS2 (dehydrogenase/reductase 2)
- SAA2 (serum amyloid A2)
- NACA (nascent polypeptide associated complex subunit alpha)
- RPS3A (ribosomal protein S3A)
- SELENOP (selenoprotein P)
- AZGP1 (alpha-2-glycoprotein 1, zinc-binding)
- CAV1 (caveolin 1)
- HSPA1A (heat shock protein family A (Hsp70) member 1A)
- COL3A1 (collagen type III alpha 1 chain)
- APOD (apolipoprotein D)
- HBA2 (hemoglobin subunit alpha 2)
- PIP (prolactin induced protein)
- VIM (vimentin)
- SAT1 (spermidine/spermine N1-acetyltransferase 1)
- COX7B (cytochrome c oxidase subunit 7B)
- AKR1C2 (aldo-keto reductase family 1 member C2)
- LIPA (lipase A, lysosomal acid type)
- CD36 (CD36 molecule (CD36 blood group))

Gene set: letrozole homo sapiens gpl96 gse5462 chdir
Study: GSE5462
